Pou2af1 OE mouse GSE12421 sample 2312
Mus musculus, Enrichr library Gene Perturbations from GEO

Study: GSE12421
Set type: genes differentially expressed after knockdown, knockout, mutation or overexpression of the named gene
Resource: http://www.ncbi.nlm.nih.gov/geo/

Up-regulated or higher (296):
5730488B01Rik, Ada, Adgrg1, Aimp1, Akap12, Anks1, Anp32b, Anp32e, Anxa1, Ap1ar, Apex1, Arhgdib, Arpc5, Arpc5l, Arpp21, Atf1, Atp1b3, Atp5f1b, Atp5mc3, AU020206, BC035044, Blnk, Btla, C1qbp, Ca2,
Cacybp, Calm2, Carnmt1, Casp2, Ccna2, Ccnb1, Ccnb2, Ccne2, Cct2, Cct4, Cct5, Cct6a, Cct7, Cd24a, Cd52, Cd79b, Cd81, Cd93, Cdc20, Cdca4, Cdca5, Cdca7, Cdca8, Cdk1, Cdk6,
Chchd1, Chchd10, Chordc1, Chsy1, Cks2, Cnbp, Cnot2, Cox7a2, Cpsf6, Cpt1a, Crip1, Crlf2, Ctps1, Cyc1, D930003E18Rik, Dazap1, Dck, Ddx1, Ddx39a, Dhrs3, Dhx40, Dnaja1, Dntt, Dusp6, Dyrk2,
E2f2, Ebf1, Egln2, Eif2s1, Eif4h, Emg1, Emp1, Endod1, Eno1b, Ets1, Ezh2, Fam117a, Fam53b, Farsb, Fbxo5, Fkbp3, Fnbp1l, Gas2l3, Gbp7, Gcsh, Gga2, Gimap4, Gimap8, Gm10268, Gm11847,
GM20253, Gm6788, Gm8203, Gmfg, Gnl3, Gpat3, Gpbp1, Grk6, H2-Aa, H2-Q6, H2-Q7, H2ax, H2az1, Hck, Hint1, Hmgb2, Hmgb3, Hmgn5, Hnrnpa0, Hnrnpd, Hnrnpm, Hpf1, Hprt1, Hsp90aa1, Hsp90ab1,
Hspd1, Id2, Ifi27, Ifitm1, Ifrd1, Igkv6-23, Iglc3, Igll1, Impdh2, Irag2, Kif20a, Kpna2, Lbr, Lgals9, Lig4, LOC630855, Lrwd1, Lsm3, Luc7l3, Lxn, Lyl1, Mad2l1, Magoh, MARC2, Mat2a,
Mbnl3, Mdh2, Mier3, Mir17hg, Mki67, Mrpl18, Mrpl3, Mtf2, Myl4, Nmi, Mzb1, Naca, Naf1, Ncapg2, Ndufb6, Ndufs6, Ndufv2, Nedd9, Ngly1, Nme2, Noc4l, Myc, Nop56, Npm1, Nsun2,
Nucleolin, Nudt4, Nup37, Id3, Pabpc1, Paip2, Pag1, Pbk, Pbrm1, Pcbp1, Pcna, Pde2a, Pds5a, Pgrmc1, Phgdh, Pir, Plbd1, Plcg2, Pnp, Pnp2, Pou2af1, Ppid, Ppp1ca, Ppp1cb, Prkcb,
Prps2, Cap1, Psma2, Psma3, Psma5, Psma6, Psmb4, Psmb6, Psmc3, Psmc4, Psmd12, Psmd14, Psmd6, Ptma, Pttg1, Qrsl1, Qser1, Rad21, Rag1, Ralgps2, Ran, Rbbp7, Rbmxl1, Rfc4, Rgcc,
Rnaseh2b, Rnf145, Rnf187, Rnps1, Rpl14, Rpl14-ps1, Rpl15, Rpl17-ps9, Rpl34, Rpl7, Rps12, Rps18-ps6, Rps27a, Rps8, Rras2, Rrm2, Rrs1, Selenop, Serp1, Serpinb1a, Sgk1, Sh3bgrl, Shcbp1, Slc16a1, Slc5a9,
Slc66a3, Smc4, Snrpa1, Snrpe, Snu13, Snx2, Socs2, Spib, Srm, Srsf1, Srsf3, Stat4, Sumo1, Sumo2, Sytl2, Syvn1, Tardbp, Tbc1d10c, Tcf12, Tdp2, Tex30, Thy1, Timm23, Tm6sf1, Tmem131,
Tmem64, Trib2, Trim28, Trim59, Trp53inp1, Tuba1c, Tuba4a, Txn1, Tyms, Ucp2, Uhrf1, Uqcrc2, Uqcrfs1, Vpreb1a, Vpreb1b, Vpreb3, Xbp1, Xlr4c, Xtbd1, Ypel2, Ywhae

Down-regulated or lower (304):
1200015M12Rik, 9630010G10Rik, A230058F20Rik, Abhd17b, Ccr9, Actg1, Adcy7, Aff3, Ahsp, AI447881, Akr1a1, Alox5ap, Arhgap17, Arhgef6, Asah1, Atp1b1, Atp6ap2, Atp6v0c, Atp6v0e, Atp6v1d, Atp6v1g1, Atp8b4, Bach2, BC094435, Bcl2,
Bex6, Bfsp2, Blk, Bloc1s2, Bst2, Btg1, Cadm1, Camk1d, Carmil1, Cd164, Cd44, Cd48, Cd53, Cd68, Cd7, Chdh, Chmp4b, Chst15, Clec10a, Clk1, Cnn2, Coro7, Cox6a2, Csf2rb2, Cst3,
Scp2, Ctnna1, Ctsa, Ctsb, Ctse, Ctsh, Ctsl, Ctss, Ctsz, Cxcr3, Cyb561a3, Cyba, Cybb, Cytip, Cyth4, Dazap2, Dctn6, Dennd5a, Dipk1a, Dnajb9, Eef1a1, Eeig2, Eid1, Elovl5, Emb,
Emc3, Emp3, Erdr1x, Evi5, Fcer1g, Fcrla, Flt3, Fmnl2, Fos, Frmd4a, Fth1, Ftl1, Ftl2-ps, Ftx, Fyb1, Fyn, Gbp10, Gbp6, Gbp8, Gltp, Gm3150, Gm3579, GM3601, Gm4076, Gm8894,
Gng10, Gns, Gpr25, Gpx1, Gria3, Grn, Gsn, Gvin1, Gzma, H2-Ob, H2-T11-ps, H2ac23, Havcr1, Hba-a2, Hbb-b1, Hexa, Hexb, Hmgcs1, Hmgn1, Hmgn3, Hpse, Hsp90b1, Hspa5, Hvcn1, Dap,
Idi1, Ifi209, Ifi211, Ifi30, Ifi47, Ifnar2, Igha, Ighg, Il7r, Iqgap2, Irf2bp2, Irf8, Itgb2, Itgb7, Itm2b, Itm2c, Itpr1, Ivns1abp, Kbtbd11, Kctd12, Kctd14, Klf2, Klf4, Klk1, Klk1b27,
Klra17, Klra3, Klrd1, Kmo, Lactb, Lair1, Lamp1, Lamp2, Laptm5, Lgals1, Lgals3, Lsp1, Ly6c1, Ly6e, Ly86, Lyn, Lyz1, Macroh2a1, Magt1, Malat1, Manf, Mbnl1, Mctp2, Mgst2, Mndal,
Mgat1, Morf4l1-ps1, Mpeg1, Mpo, Ms4a6c, Psap, Mtpn, Myl6, Ncf1, Ncoa4-ps, Nfkb1, Ngp, Nnt, Notch2, Npc1, Npc2, Cnp, Nptn, Nrp1, Nsmaf, Nucb2, Nup210, Oaz1, Oaz1-ps, P2ry14,
P4hb, Padi2, Pam16, Parp8, Phkb, Pik3ap1, Pip4k2a, Plac8, Pld4, Plek, Ppfia4, Ppib, Ppm1h, Ppm1m, Prr13, Prxl2c, Ptger4, Ptprc, Pxylp1, Rab33b, Rabgap1l, Rap1a, Rapgef2, Rbm7, Rell1,
Rexo2, Rgs2, Rhoq, Rnase6, Rnaset2b, Rpl10, Rpl31-ps12, Rplp1, Rps29, Rps6ka1, Runx2, S100a10, S100a11, S100a6, S100a8, S100a9, Scd2, Scpep1, Sdc1, Selenos, Selenow, Sell, Selplg, Septin9, Sh2d5,
Shisa5, Siglech, Skap2, Slc25a53, Slc35d3, Slc38a1, Slc41a2, Slc44a2, Slc4a1, Slco4a1, Slfn8, Slpi, Smim14, Smim5, Snhg8, Snx18, Snx5, Sorl1, Spcs3, Spin1, Sptssa, Srgn, St8sia4, Stk17b, Stk4,
Stx7, Syngr2, Tagln2, Tapt1, Tcf4, Tcstv6a, Tex2, Tfrc, Tmbim6, Tmed9, Tmem229b, Tmsb4x, Tpd52, Tpm4, Trim25, Trim30a, Tsc22d1, Tspo, Ttc13, Tuba1a, Tubb2b, Tyrobp, Ubc, Unc93b1, Upb1,
Vbp1, Vegfc, Xist, Zfp422
